Set: Pt2385 Hif2A Orthotopic Absence GSE135487 1
Species: Homo sapiens
Database: Enrichr library RNAseq Automatic GEO Signatures Human
Study: GSE135487
Set type: genes differentially expressed between conditions of a GEO RNA-seq study

Up-regulated or higher (250):
ABRAXAS2, AC004057.1, AC005943.2, AC006011.4, AC006449.1, AC006449.2, AC090094.1, ACTA2, AGBL5, AKIRIN2, AKT1S1, ANKHD1-EIF4EBP3, AP000275.65, ARAF, ARHGDIA, ARL8A, ATF4, ATP5MF, ATXN2, AURKA, B4GALT3, BAG6, BCL2L2-PABPN1, BCL7B, BIVM-ERCC5,
BRD2, BUD13, BZW1P2, CACNG7, CALM3, CARM1, CBLL1, CBR1, CCDC124, CCDC15, CCNK, CCZ1B, CDC25C, CDC37, CFAP20, CHAMP1, CHERP, CKAP2, CMIP, CMTM7, CNOT2, CNOT3, CNOT4, CPSF7, CRCP,
CSNK2A1, CSNK2B, CTC-451P13.1, CTD-2369P2.12, CTD-3138B18.4, CYB5R3, DAZAP1, DBI, DHFR, DLGAP4, DRAP1, DROSHA, DUSP6, DUXAP8, DVL3, DYNLRB1, EDF1, EEF1DP3, EIF4EBP1, EIF4G1, ELAVL3, ERCC1, ERF, FABP5P7, FAM222B,
FBRS, FHL3, FIP1L1, FKBP2, FOXM1, FOXP4, FTH1, FTL, FUBP3, FYN, G6PD, GARS1, GATA3, GATAD2A, GDI1, GNRHR2P1, GORASP2, GUSBP9, HMG20B, HMGA1, HNRNPA1L3, HNRNPA3P6, HNRNPUL1, HOXC6, IK,
ING2, INO80B-WBP1, JUNB, KHSRP, KMT5A, LA16C-306E5.2, LLPH, LRRFIP2, MAB21L2, MACROH2A2, MAML1, MAP2K5, MAPK1IP1L, MARK4, MBD6, MDC1, MDH2, MEF2D, MEN1, MIDN, MOB3A, MON1B, MRPL17, MRPS18A, MSI1,
MYBL2, MYO1B, NACC1, NCKAP5L, NDUFA3, NDUFS6, NKX6-1, NOL4L, NSFL1C, NUTF2, NXF1, OSBP, PA2G4, PAK4, PATL1, PCGF2, PHF3, PHOX2B, PIANP, PIAS4, PIK3R2, PLAA, PLAGL2, PLK1, POLR2E,
POLR2J, POM121, PPIL2, PPP1R18, PPP5C, PPRC1, PRKACA, PROSER1, PRR12, PRRC2A, PSMD8, PTPN18, QRICH1, RAB1B, RAB5C, RAB7A, RAB8A, RAD23A, RAMACL, RBM22, RNASEK, RNF167, RP11-134F2.8, RP11-274B21.2, RP11-298I3.5,
RP11-449H3.3, RP11-529K1.3, RP11-641D5.1, RP3-461F17.3, RPL23AP2, RPL23AP42, RPL35, RPL41, RPS10-NUDT3, RUMY3, SAFB2, SALL2, SAMD1, SCAF4, SCRT2, SENP3, SEPTIN3, SETD1A, SF3A2, SF3B2, SF3B4, SGTA, SKA3, SMARCA4, SMARCC2,
SNRPD3, SPDYE15, SPRED2, SRP9P1, SRRT, SSBP3, SUGP1, SULF2, SVIL2P, TAF3, TALDO1, TBCA, TCERG1, TCF3, TFAP4, TMCC1, TMEM108, TPM4, TRIM8, TTLL5, TUBB4B, TUBG1, TULP3, UBAP2, UBAP2L,
UBE2M, UBE2S, UBE2V1, UBXN2B, UQCR10, USF2, USP42, USP7, VCF2, WBP11, WBP2, YBX1P1, YLPM1, ZBTB7A, ZC3H18, ZC3HAV1, ZNF358, ZNF385A, ZNF414, ZNF423, ZNF480, ZNF619, ZNF724, ZNG1F, ZYX

Down-regulated or lower (250):
ABHD17B, AC007192.4, AC010970.2, ACOT1, ACTR1B, ACTR6, ADH5, AKR1B1, AKR1E2, AL136097.1, ANAPC11, ANKRA2, ANKRD30BL, AP2S1, APH1A, ARL16, ASPHD1, ATP5F1A, ATP6AP2, ATP6V0B, BORCS7, C1D, CALM2, CAND1, CBX3,
CCNL2, CCNT2, CD46, CDC50A, CEP44, CHCHD1, CHCHD2, CHMP5, CIAPIN1, CIRBP, CLIC2, CNPY2, COMMD10, COMMD4, COMMD6, COMMD8, COPS9, COX11, COX14, COX16, COX4I1, COX7C, COX8A, CPOX, CPQ,
CRIPT, CTD-2583A14.10, CTNNB1, CYB561D2, CYCS, DDX50, DHFRP1, DMAC2L, DPH7, DPM3, DUT, DYNLL2, E2F6, EIPR1, ELP2, EMG1, ESRRA, ETNK1, EXOSC7, FAM156B, FAM229B, FANCL, FAU, FMC1, FSD2,
GCSHP5, GEMIN7, GLS, GTF2H2, GTF2H3, H2AZ1, HAUS4, HERC2P2, HERC2P3, HINT1, HNRNPA1P10, HRAS, INO80B, ITGAE, JTB, KANSL2, KLHL17, KLHL36, KLHL7, KRT10-AS1, LAMTOR4, LMBR1L, LRPAP1, LRRC75A, LSM5,
MAD2L1, MARCHF6, MAT2B, MDH1, MED18, MICOS10, MRPL27, MRPS33, MTG1, NAT14, NAT9, NDUFA13, NDUFA2, NDUFAB1, NDUFB1, NDUFB2, NDUFB3, NDUFB6, NEK9, NFXL1, NSUN5P2, NT5C3A, NUP43, OGFOD2, OIP5,
OXSM, PCDH15, PCLAF, PCMT1, PDRG1, PDXDC2P, PLEKHG4, PLLP, PMVK, POLR1C, PPA2, PPP2CB, PRDX3, PSAP, PSMA2, PSMA7, PSMG2, PTCD1, PTPA, QTRT1, RABAC1, RAMAC, RANBP6, RBM5, RBX1,
RNF145, RNF7, ROMO1, RP11-113D6.10, RP11-437B10.1, RPA3, RPIA, RPL10, RPL21, RPL22L1, RPL23A, RPL3, RPL31, RPL34, RPL37A, RPL39, RPLP2, RPS10, RPS12, RPS13, RPS14, RPS18, RPS19, RPS19BP1, RPS21,
RPS23, RPS27A, RPS29, RPS3A, RPS5, RXRB, SACK1A, SCG5, SCOC, SDF2, SDHC, SDHD, SEC61G, SELENOS, SERINC1, SERP1, SIVA1, SLC22A16, SLC25A3, SLIRP, SMAD5, SMDT1, SMIM14, SNRNP25, SNRPE,
SNX17, SPRN, SRPK3, SSR4, SURF1, TAF7, TBC1D13, TEX30, TGFBR1, TIMM29, TIMM8A, TIMM8B, TMED1, TMED9, TMEM14B, TMEM14C, TMEM167A, TMEM179, TMEM208, TMEM258, TMEM267, TMEM35B, TMEM59, TMEM70, TMEM9,
TMSB15A, TMSB15B, TMSB4X, TNFRSF19, TOMM7, TRAPPC4, TVP23C-CDRT4, TXN, UQCC2, UQCR11, UQCRQ, VDAC2, VPS29, WDR5B, WDR73, WDR83OS, XIAP, YARS2, YIPF4, ZACN, ZFX, ZNF32, ZNF625-ZNF20, ZNF780B, ZXDB
